Gene set: BRD-A79768653_sirolimus_MCF7_24_h_1.11_um
Species: Homo sapiens
Database: Harmonizome dataset LINCS L1000 CMAP Signatures of Differentially Expressed Genes for Small Molecules
Set type: small molecule perturbation
Association: gene-small molecule associations by differential expression of gene following small molecule perturbation
Measurement: gene expression by L1000 assay

Increased expression (35):
- 1060P11.3
- ACKR3 (atypical chemokine receptor 3)
- ALCAM (activated leukocyte cell adhesion molecule)
- AMOTL2 (angiomotin like 2)
- ANK3 (ankyrin 3)
- AQP3 (aquaporin 3 (Gill blood group))
- BTG1 (BTG anti-proliferation factor 1)
- C2CD5 (C2 calcium dependent domain containing 5)
- CADM1 (cell adhesion molecule 1)
- CCNG2 (cyclin G2)
- CD24 (CD24 molecule)
- EFNA1 (ephrin A1)
- EVL (Enah/Vasp-like)
- FGG (fibrinogen gamma chain)
- GSTM3 (glutathione S-transferase mu 3)
- H2AC25 (H2A clustered histone 25)
- H2AC6 (H2A clustered histone 6)
- H2BC8 (H2B clustered histone 8)
- ID4 (inhibitor of DNA binding 4)
- IDH2 (isocitrate dehydrogenase (NADP(+)) 2)
- MAL (mal, T cell differentiation protein (MAL blood group))
- MARCKS (myristoylated alanine rich protein kinase C substrate)
- MXI1 (MAX interactor 1, dimerization protein)
- NEDD9 (neural precursor cell expressed, developmentally down-regulated 9)
- NEFL (neurofilament light chain)
- PAN2 (poly(A) specific ribonuclease subunit PAN2)
- PIK3IP1 (phosphoinositide-3-kinase interacting protein 1)
- RRAGD (Ras related GTP binding D)
- S100A8 (S100 calcium binding protein A8)
- SAT1 (spermidine/spermine N1-acetyltransferase 1)
- SDC1 (syndecan 1)
- SH3BGRL (SH3 domain binding glutamate rich protein like)
- ST6GALNAC2 (ST6 N-acetylgalactosaminide alpha-2,6-sialyltransferase 2)
- TBC1D9 (TBC1 domain family member 9)
- TCFL5 (transcription factor like 5)

Decreased expression (24):
ACAT2, C3, CXCL2, DDX21, EREG, FABP5, FAS, HAL, HSPB8, IARS2, IGHM, IGKC, IGKV1-5, IGL, IGLV2-23, JCHAIN, LAPTM4B, LMO4, MT1E, NAA15, PGC, PSMD11, SERPINE1, SQLE
